CPC001 PC3 24H-ntncb hydrochloride-10.0
Homo sapiens, Enrichr library LINCS L1000 Chem Pert

Set type: genes differentially expressed after treatment with a drug or compound
Resource: https://clue.io/

Up-regulated or higher (42):
- AASS (aminoadipate-semialdehyde synthase)
- ABCA1 (ATP binding cassette subfamily A member 1)
- ABI2 (abl interactor 2)
- ADH5 (alcohol dehydrogenase 5 (class III), chi polypeptide)
- AKT3 (AKT serine/threonine kinase 3)
- APMAP (adipocyte plasma membrane associated protein)
- APOOL (apolipoprotein O like)
- ATRX (ATRX chromatin remodeler)
- ATXN7L1 (ataxin 7 like 1)
- C1QB (complement C1q B chain)
- C6orf47 (chromosome 6 open reading frame 47)
- CASKIN2 (CASK interacting protein 2)
- CCL17 (C-C motif chemokine ligand 17)
- CDK2AP1 (cyclin dependent kinase 2 associated protein 1)
- CENPN (centromere protein N)
- CFAP45 (cilia and flagella associated protein 45)
- CHRND (cholinergic receptor nicotinic delta subunit)
- CIZ1 (CDKN1A interacting zinc finger protein 1)
- CLN3 (CLN3 lysosomal/endosomal transmembrane protein, battenin)
- CLN5 (CLN5 lysosomal BMP synthase)
- CLPX (caseinolytic mitochondrial matrix peptidase chaperone subunit X)
- CLTA (clathrin light chain A)
- CPNE6 (copine 6)
- CR2 (complement C3d receptor 2)
- DNAI2 (dynein axonemal intermediate chain 2)
- DUSP22 (dual specificity phosphatase 22)
- EPRS1 (glutamyl-prolyl-tRNA synthetase 1)
- FPGS (folylpolyglutamate synthase)
- GBE1 (1,4-alpha-glucan branching enzyme 1)
- GHR (growth hormone receptor)
- GMNN (geminin DNA replication inhibitor)
- IGHM (immunoglobulin heavy constant mu)
- KANSL1L (KAT8 regulatory NSL complex subunit 1 like)
- LST1 (leukocyte specific transcript 1)
- NOLC1 (nucleolar and coiled-body phosphoprotein 1)
- NUDT21 (nudix hydrolase 21)
- PTK2B (protein tyrosine kinase 2 beta)
- RAD50 (RAD50 double strand break repair protein)
- SPP1 (secreted phosphoprotein 1)
- TMEM230 (transmembrane protein 230)
- TMEM259 (transmembrane protein 259)
- ZWINT (ZW10 interacting kinetochore protein)

Down-regulated or lower (8):
MPZL1 KIF18B DKFZP434A062 IMPG1 RFC5 TAF7L ASGR2 ABCD3
